BRD-K01436366_XMD-1150_MCF7_24_h_3.33_um
Homo sapiens, Harmonizome dataset LINCS L1000 CMAP Signatures of Differentially Expressed Genes for Small Molecules

Set type: small molecule perturbation
Association: gene-small molecule associations by differential expression of gene following small molecule perturbation
Measurement: gene expression by L1000 assay

Increased expression (25):
- 1060P11.3
- ABCC5 (ATP binding cassette subfamily C member 5)
- ABHD6 (abhydrolase domain containing 6, acylglycerol lipase)
- ALCAM (activated leukocyte cell adhesion molecule)
- CAST (calpastatin)
- CES1 (carboxylesterase 1)
- EDEM1 (ER degradation enhancing alpha-mannosidase like protein 1)
- EFNB2 (ephrin B2)
- ERBB2 (erb-b2 receptor tyrosine kinase 2)
- GNAS (GNAS complex locus)
- H1-2 (H1.2 linker histone, cluster member)
- HYAL1 (hyaluronidase 1)
- IGHD (immunoglobulin heavy constant delta)
- LDOC1 (LDOC1 regulator of NFKB signaling)
- LIMCH1 (LIM and calponin homology domains 1)
- MYO6 (myosin VI)
- NDRG4 (NDRG family member 4)
- PRAF2 (PRA1 domain family member 2)
- PTGDS (prostaglandin D2 synthase)
- REEP1 (receptor accessory protein 1)
- SAT1 (spermidine/spermine N1-acetyltransferase 1)
- SPINK2 (serine peptidase inhibitor Kazal type 2)
- TRAM2 (translocation associated membrane protein 2)
- VNN1 (vanin 1)
- WSB1 (WD repeat and SOCS box containing 1)

Decreased expression (49):
ITM2A MAFF PRIM1 TLCD3A TPSB2 TPSAB1 CEACAM1 MAL ACTG2 IGF2BP3 MCM2 ICAM3 MUC1 LOXL1 PPARG PHLDA1 LEF1 MYO5C CRISP3 PARP2 GREB1 BRCA1 JADE2 FBLN1 MCM6
CAV1 MELK DEK ZWINT INPP4B GALNT12 KLK11 EFS SCNN1A RHOBTB3 RAB25 DDB2 GINS2 PDGFC SERPINA1 GATM PPIF SORL1 MCM3 ANPEP COCH CCR7 MGP TFF3
